LJP005 HS578T 3H-geldanamycin-0.37
Homo sapiens, Enrichr library LINCS L1000 Chem Pert

Set type: genes differentially expressed after treatment with a drug or compound
Resource: https://clue.io/

Up-regulated or higher (58):
A2M ADA2 AQP3 ASNS ATF3 ATP6V0E2 BAG3 C4BPA CACYBP CD200 CHORDC1 CP CYP4B1 DDIT3 DDIT4 DNAJA1 DNAJB1 DNAJB2 DNAJB9 EYA2 FGFR2 HERPUD1 HLA-DQA1 HMOX1 HSP90AB1
HSPA1A HSPA5 HSPA6 HSPA8 HSPD1 HSPE1 HSPH1 IGHM IGKV1-5 IGKV3-20 IGKV4-1 IGL IGLJ3 IL6R JMJD6 JUN KRT5 LOC100505650 MUC16 NETO2 RGS1 RGS2 SAT1 SELENOW SFTPA2
SFTPC SLC2A3 SLC4A4 SPR TFPI2 TREM1 TSPYL5 WFDC2

Down-regulated or lower (36):
- IER3 (immediate early response 3)
- SERPINE2 (serpin family E member 2)
- PDZK1 (PDZ domain containing 1)
- ADRB2 (adrenoceptor beta 2)
- AREG (amphiregulin)
- IGF2BP3 (insulin like growth factor 2 mRNA binding protein 3)
- FOSL1 (FOS like 1, AP-1 transcription factor subunit)
- NOTCH2 (notch receptor 2)
- ADIPOQ (adiponectin, C1Q and collagen domain containing)
- TIPARP (TCDD inducible poly(ADP-ribose) polymerase)
- WASHC4 (WASH complex subunit 4)
- TFF1 (trefoil factor 1)
- COQ8A (coenzyme Q8A)
- TNNT1 (troponin T1, slow skeletal type)
- FHL1 (four and a half LIM domains 1)
- S100P (S100 calcium binding protein P)
- EREG (epiregulin)
- CCNF (cyclin F)
- HOXA5 (homeobox A5)
- AZGP1 (alpha-2-glycoprotein 1, zinc-binding)
- EEF1A2 (eukaryotic translation elongation factor 1 alpha 2)
- AKR1C3 (aldo-keto reductase family 1 member C3)
- PRSS3 (serine protease 3)
- TXNIP (thioredoxin interacting protein)
- MGP (matrix Gla protein)
- ZHX2 (zinc fingers and homeoboxes 2)
- CXCR4 (C-X-C motif chemokine receptor 4)
- RHOBTB3 (Rho related BTB domain containing 3)
- NFKBIA (NFKB inhibitor alpha)
- FZD7 (frizzled class receptor 7)
- BLNK (B cell linker)
- CLIC3 (CLIC family member 3)
- MGLL (monoglyceride lipase)
- HES1 (hes family bHLH transcription factor 1)
- ALDH1A3 (aldehyde dehydrogenase 1 family member A3)
- ZMYM2 (zinc finger MYM-type containing 2)
